Gene list: VGX-1027
Species: Homo sapiens
Database: Enrichr library LINCS L1000 Chem Pert Consensus Sigs
Set type: genes differentially expressed after treatment with a drug or compound
Resource: https://maayanlab.cloud/sigcom-lincs/#/Download

Up-regulated or higher (246):
PPP1R1A, ST18, RBM47, BANK1, BID, SHC1, CDKN3, ASPM, NPTXR, GPX1, FEN1, GANAB, SH3YL1, CCL19, NNMT, TMEM230, APLP2, HHEX, CHN1, WASF1, CCDC88A, RAB13, CYBA, TJP2, PDK4,
SIX2, DAAM2, POPDC3, CDKN2A, HOXC10, GRB7, CAMSAP2, PROM1, CHGB, SLC25A6, NASP, CYP4B1, ADAMTS1, MAGEB2, PRPS2, DNAJC12, MNS1, DNAJC6, NSG2, AMIGO2, CADM1, SLC25A16, GPRC5B, STEAP3, NACC2,
AHR, PRNP, NPY, ADCY1, GNA11, FTH1, CKS2, SERINC5, MRPS16, AKR1C1, RRM2, FOLR1, RASGRP3, EXOSC4, RAB21, KIF14, RACGAP1, HOMER2, RAB33A, ASAP2, NPTX2, CCR7, CTSC, IMP3, DEGS1,
CCNB2, DTL, PAEP, DAPK1, PRKAR2B, PQBP1, OBSL1, RPS6KA5, P4HB, CDC20, FKBP4, TRMT5, YTHDF1, CAMK2N1, MTX2, KRT7, PFKP, ASRGL1, THAP7, PPP3CA, GALNT14, FAM13A, F13A1, HSPA4, SDC4,
HOXD1, PTHLH, PDGFC, UGDH, CA2, DTX4, SHTN1, SLC26A2, GRIA2, SC5D, MSMB, CRKL, PDCD6, TPD52L1, GOLM1, NUSAP1, LIMA1, ID1, OLFM1, RAD23B, HIC2, CCNE2, NEFH, PCLAF, UAP1,
GNAQ, BAD, PLPP1, ADAM28, PCNA, TRAPPC3, ARG2, CLGN, YBX3, SLC14A1, MAOA, MAP3K5, SNAP29, TFRC, NRGN, GJB1, PI4KA, PLAAT3, OAZ3, SNAI2, NBPF10, HMGN5, SERPINE2, GALNT3, MCL1,
LYN, LMO4, CHKA, MAP7, CXCL13, SMYD3, FOSB, PAX6, PCSK1, REEP1, IL13RA2, MOCOS, SMARCA2, CPB1, C3, DNAJA3, CHN2, AKR1C3, SCYL3, RAB40B, NTRK2, VAMP8, PRSS21, SEMA3C, ASPH,
INPP5A, IPO13, CTSH, IDH1, NKX2-2, PON2, GABRE, CP, CYBRD1, LPAR1, GSDME, L1CAM, RNF130, EGLN3, CDK16, CLDN10, PEA15, G0S2, RBM34, CNPY3, IGFBP5, HAPLN1, CD40, HOXC6, C2CD2,
TSC22D1, CENPU, ERBIN, DYRK3, DEPTOR, PRIM1, FOXC1, SCD, DEFB1, MCM6, IFT70A, PPP2R3C, PRKACB, MRPL12, LUM, HEY1, NDRG1, RNF146, EEF1A2, LPCAT1, APEX1, CTBP2, ARMCX6, FBXL12, IGF2BP3,
ZBTB18, SNX13, CDCP1, RERE, TM9SF3, FGFR2, RAB29, PTK2, REXO5, RUNX3, RMI1, KIF20A, ITGB4, SLC6A8, CDKN2C, LIMCH1, ABCC4, MAN2A1, KCNJ16, SOD2, HOXA10

Down-regulated or lower (248):
ACTA2, DDX3Y, SFRP4, CD163, MBD2, IL33R, PTPRN2, NOTCH1, SMAGP, S100P, LGALS4, IVL, SPRR2B, CSF2RB, FCGBP, CD53, MAPKAPK2, PMEL, CX3CR1, ACTG2, CALR, FLG, PTGIS, MSANTD2, GIMAP6,
ELOVL2, MMP12, PLBD1, TYROBP, NOTCH3, TNIP1, COXFA4L2, SRGN, S100A7, MXRA7, TBX2, ATP2A3, SPRY2, ICAM2, TUBB2A, THBS1, RHBDF2, CXCL3, GSTA4, REG1B, E2F2, CRYAB, ACLY, SPINK4, BCHE,
IDE, LSM5, CIAO3, YES1, ECM1, RBBP5, NEBL, ITGAM, ALDH1A2, KLK10, POSTN, PRDX2, YME1L1, TYRP1, OSBPL9, ZNF185, TACC1, S100A12, BGN, HPGD, KLK12, SLC12A2, ATP10B, CRABP2, CASP2,
CXCL2, CAVIN1, AZGP1, CRCT1, KRT1, OASL, CLCA1, TMEM45A, IFITM1, CD48, TGM1, NSG1, FGFBP1, VWF, CEACAM7, MCAM, RHCG, PSMB6, CEACAM6, NAT1, L1TD1, CEACAM5, MYO6, SLIT2, PLS3,
FGFR1, NUDT9, CASP10, RASGRP1, GBP1, S100A8, ALDH1A1, EFNB2, APOBEC3A, USP7, NES, MAL, TFF1, BNC2, CXCL8, COL6A3, PARD3, LMOD1, ADAM10, POF1B, LIMS2, ACOX2, NUP205, PNMA2, KRT16,
TGM3, NFATC4, GOLT1B, ST6GALNAC2, HSPH1, CRELD2, PLPBP, HLA-DPB1, DNMT3A, DUOX2, CD74, BCL3, IKBKE, YWHAE, DAAM1, KRT13, AUTS2, HSPA1A, HLA-DRB1, PLAUR, GPER1, IFRD1, PLAT, TCTN2, DSG1,
WIF1, COL5A1, MYB, KLK11, EXT1, SPRR1A, RGS2, NDC1, MUC4, LY6D, GIMAP4, DEFB4A, FMOD, IFRD2, TICAM1, NFAT5, SPRR3, CFTR, SPRR1B, PEG10, GLS, LCN2, RHBDF1, KLK13, PI3,
GAPDH, GPX2, SPINK5, CNN1, IFITM2, RTP4, IFI6, HTRA1, MX2, S100A9, EMP1, JMJD6, TRO, GDPD3, MZB1, GJA1, JUP, CCN1, MUC2, IL1RN, STK38L, AKR1B10, SCEL, DNAJB1, KRT2,
RAB11FIP1, TAGLN, GBP2, CRNN, EPHB3, FMO2, MYLK, MFAP2, FGF9, KRT15, GALNT10, TM4SF1, UCHL1, SULF1, APBB2, ADGRL2, AREG, KDELR1, HOPX, BICD1, CD93, CLIC5, DACT1, COL3A1, TNFRSF1B,
SRPX2, NFATC3, CEMIP, CDH17, EIF1AY, RGS4, RGS5, CD200, ID4, CDH2, EMX2, CALML3, IFITM3, ABCA8, CYBB, ESR1, CCN2, TFF3, PTX3, LPL, PHF11, SERPINB1, REG3A
